Organism: Homo sapiens
Source: Harmonizome dataset LINCS L1000 CMAP Signatures of Differentially Expressed Genes for Small Molecules
Set type: small molecule perturbation
Association: gene-small molecule associations by differential expression of gene following small molecule perturbation
Measurement: gene expression by L1000 assay

Increased expression (61):
1060P11.3, ALDOC, CDH2, CDKN1A, CEACAM5, CEACAM6, CHI3L1, CLDN3, COLEC12, CPE, CYP51A1, DAPK1, DDIT4, DHCR24, DHCR7, DSG2, EFNA1, EGFL6, FDFT1, FDPS, FGG, GPC3, HMGCS1, HMOX1, IDI1,
IFITM1, IFITM2, IFITM3, INSIG1, KCNS3, LAPTM4B, LDLR, MSMO1, MXI1, MYL6B, NMU, NSDHL, P4HTM, PCP4, PHGDH, PTN, QKI, RIPOR2, RPS6KA1, SAT1, SC5D, SCD, SCNN1A, SELENOP, SERPINA1,
SFTPB, SIRT3, SOX11, SQLE, SULT1A1, TF, TFPI, TMSB15A, TMT1A, TXNIP, WDTC1

Decreased expression (29):
IRS1, FOSL1, BZW2, GATA3, TFF3, HOPX, STC1, ALDH3A1, PALLD, TSPAN5, CXCL5, S100A9, IGFBP4, F3, SFRP1, FGFR3, UBE3C, LAMB1, BASP1, REG1A, PIK3R1, POLR1D, SRRM2, NQO1, PODXL,
OLFM4, THBS1, PITPNC1, PYCARD

Gene set: BRD-K56277358_MGCD-265_HA1E_24_h_10_um
